Organism: Homo sapiens
Source: Enrichr library LINCS L1000 Chem Pert
Set type: genes differentially expressed after treatment with a drug or compound
Resource: https://clue.io/

Up-regulated or higher (113):
- ABCB4 (ATP binding cassette subfamily B member 4)
- ACTB (actin beta)
- ACVRL1 (activin A receptor like type 1)
- ADAMTS7 (ADAM metallopeptidase with thrombospondin type 1 motif 7)
- ADCY9 (adenylate cyclase 9)
- ADCYAP1 (adenylate cyclase activating polypeptide 1)
- AGPAT3 (1-acylglycerol-3-phosphate O-acyltransferase 3)
- AGPAT4 (1-acylglycerol-3-phosphate O-acyltransferase 4)
- AKR1C2 (aldo-keto reductase family 1 member C2)
- AKT1 (AKT serine/threonine kinase 1)
- ALMS1 (ALMS1 centrosome and basal body associated protein)
- ALPG (alkaline phosphatase, germ cell)
- ANXA2P1 (annexin A2 pseudogene 1)
- ANXA2P2 (annexin A2 pseudogene 2)
- APMAP (adipocyte plasma membrane associated protein)
- APOE (apolipoprotein E)
- ARHGEF3 (Rho guanine nucleotide exchange factor 3)
- ASCC3 (activating signal cointegrator 1 complex subunit 3)
- ASIC2 (acid sensing ion channel subunit 2)
- ASPN (asporin)
- ATAD2 (ATPase family AAA domain containing 2)
- ATP2B1 (ATPase plasma membrane Ca2+ transporting 1)
- B9D2 (B9 domain containing 2)
- BABAM2 (BRISC and BRCA1 A complex member 2)
- C1QB (complement C1q B chain)
- CACNA1I (calcium voltage-gated channel subunit alpha1 I)
- CALCRL (calcitonin receptor like receptor)
- CALU (calumenin)
- CAPN1 (calpain 1)
- CAPRIN1 (cell cycle associated protein 1)
- CCDC144A (coiled-coil domain containing 144A)
- CCDC33 (coiled-coil domain containing 33)
- CD47 (CD47 molecule)
- CDC14B (cell division cycle 14B)
- CDKN2D (cyclin dependent kinase inhibitor 2D)
- CEP72 (centrosomal protein 72)
- CEP85 (centrosomal protein 85)
- CFH (complement factor H)
- CLEC4A (C-type lectin domain family 4 member A)
- CNKSR1 (connector enhancer of kinase suppressor of Ras 1)
- COCH (cochlin)
- COQ6 (coenzyme Q6, monooxygenase)
- COX7A2 (cytochrome c oxidase subunit 7A2)
- COX7B (cytochrome c oxidase subunit 7B)
- CRCT1 (cysteine rich C-terminal 1)
- CUL4A (cullin 4A)
- CUL5 (cullin 5)
- DACT1 (dishevelled binding antagonist of beta catenin 1)
- DDR2 (discoidin domain receptor tyrosine kinase 2)
- DNAH6 (dynein axonemal heavy chain 6)
- DNMT3L (DNA methyltransferase 3 like)
- DOCK6 (dedicator of cytokinesis 6)
- EDEM2 (ER degradation enhancing alpha-mannosidase like protein 2)
- ESR1 (estrogen receptor 1)
- ESYT1 (extended synaptotagmin 1)
- ETAA1 (ETAA1 activator of ATR kinase)
- FFAR2 (free fatty acid receptor 2)
- FNDC4 (fibronectin type III domain containing 4)
- FOSL2 (FOS like 2, AP-1 transcription factor subunit)
- GAPDH (glyceraldehyde-3-phosphate dehydrogenase)
- GAPVD1 (GTPase activating protein and VPS9 domains 1)
- GPD2 (glycerol-3-phosphate dehydrogenase 2)
- GPER1 (G protein-coupled estrogen receptor 1)
- GPRASP3 (G protein-coupled receptor associated sorting protein family member 3)
- GSTZ1 (glutathione S-transferase zeta 1)
- GTF2F1 (general transcription factor IIF subunit 1)
- H2AX (H2A.X variant histone)
- H2BC8 (H2B clustered histone 8)
- HAUS5 (HAUS augmin like complex subunit 5)
- HCCS (holocytochrome c synthase)
- HES1 (hes family bHLH transcription factor 1)
- HLA-DRA (major histocompatibility complex, class II, DR alpha)
- HOXB8 (homeobox B8)
- IDH1 (isocitrate dehydrogenase (NADP(+)) 1)
- IDH2 (isocitrate dehydrogenase (NADP(+)) 2)
- IDH3A (isocitrate dehydrogenase (NAD(+)) 3 catalytic subunit alpha)
- IFT122 (intraflagellar transport 122)
- IQGAP1 (IQ motif containing GTPase activating protein 1)
- ITGA7 (integrin subunit alpha 7)
- ITGA8 (integrin subunit alpha 8)
- ITGB1BP2 (integrin subunit beta 1 binding protein 2)
- LAMP2 (lysosome associated membrane protein 2)
- MELK (maternal embryonic leucine zipper kinase)
- MEST (mesoderm specific transcript)
- MTCL1 (microtubule crosslinking factor 1)
- NPR2 (natriuretic peptide receptor 2)
- NRXN2 (neurexin 2)
- NRXN3 (neurexin 3)
- NSUN6 (NOP2/Sun RNA methyltransferase 6)
- P2RY14 (purinergic receptor P2Y14)
- P2RY2 (purinergic receptor P2Y2)
- PKP3 (plakophilin 3)
- PLS1 (plastin 1)
- PLXDC1 (plexin domain containing 1)
- POGLUT2 (protein O-glucosyltransferase 2)
- PPIL2 (peptidylprolyl isomerase like 2)
- PPP1R14B (protein phosphatase 1 regulatory inhibitor subunit 14B)
- PRDM5 (PR/SET domain 5)
- PRKCI (protein kinase C iota)
- RBCK1 (RANBP2-type and C3HC4-type zinc finger containing 1)
- RIMS2 (regulating synaptic membrane exocytosis 2)
- RNASEH2A (ribonuclease H2 subunit A)
- SERPINB13 (serpin family B member 13)
- SKIC2 (SKI2 subunit of superkiller complex)
- SLC25A13 (solute carrier family 25 member 13)
- SLC29A1 (solute carrier family 29 member 1 (Augustine blood group))
- SNAPC3 (small nuclear RNA activating complex polypeptide 3)
- SPAG7 (sperm associated antigen 7)
- SQLE (squalene epoxidase)
- STX1A (syntaxin 1A)
- TAOK2 (TAO kinase 2)
- TMEM230 (transmembrane protein 230)
- ZWINT (ZW10 interacting kinetochore protein)

Down-regulated or lower (57):
- ADCY2 (adenylate cyclase 2)
- ALDOA (aldolase, fructose-bisphosphate A)
- ANKEF1 (ankyrin repeat and EF-hand domain containing 1)
- APBA2 (amyloid beta precursor protein binding family A member 2)
- ARL6IP1 (ARL6 interacting reticulophagy regulator 1)
- ART3 (ADP-ribosyltransferase 3 (inactive))
- ASGR1 (asialoglycoprotein receptor 1)
- ASGR2 (asialoglycoprotein receptor 2)
- ASIC1 (acid sensing ion channel subunit 1)
- ATG4B (autophagy related 4B cysteine peptidase)
- ATP2B3 (ATPase plasma membrane Ca2+ transporting 3)
- ATP2C1 (ATPase secretory pathway Ca2+ transporting 1)
- BCL7A (BAF chromatin remodeling complex subunit BCL7A)
- BMP1 (bone morphogenetic protein 1)
- BRCA2 (BRCA2 DNA repair associated)
- BSPRY (B-box and SPRY domain containing)
- C19orf53 (chromosome 19 open reading frame 53)
- CABIN1 (calcineurin binding protein 1)
- CAPN2 (calpain 2)
- CAPRIN2 (caprin family member 2)
- CASP3 (caspase 3)
- CCN2 (cellular communication network factor 2)
- CLCA1 (chloride channel accessory 1)
- CMA1 (chymase 1)
- CNOT4 (CCR4-NOT transcription complex subunit 4)
- CNTNAP1 (contactin associated protein 1)
- COPB2 (coat protein complex I subunit beta 2)
- CTTN (cortactin)
- CYP1A1 (cytochrome P450 family 1 subfamily A member 1)
- DCTN1 (dynactin subunit 1)
- DLK2 (delta like non-canonical Notch ligand 2)
- DNAJC9 (DnaJ heat shock protein family (Hsp40) member C9)
- DPP6 (dipeptidyl peptidase like 6)
- EED (embryonic ectoderm development)
- FBXO11 (F-box protein 11)
- FER1L4 (fer-1 like family member 4 (pseudogene))
- FGF2 (fibroblast growth factor 2)
- FGFR2 (fibroblast growth factor receptor 2)
- FKBP4 (FKBP prolyl isomerase 4)
- FN3K (fructosamine 3 kinase)
- FZD7 (frizzled class receptor 7)
- GOLPH3L (golgi phosphoprotein 3 like)
- H2AC6 (H2A clustered histone 6)
- HAND2 (heart and neural crest derivatives expressed 2)
- HAUS5 (HAUS augmin like complex subunit 5)
- HLA-DRA (major histocompatibility complex, class II, DR alpha)
- HNRNPL (heterogeneous nuclear ribonucleoprotein L)
- LPGAT1 (lysophosphatidylglycerol acyltransferase 1)
- MBNL2 (muscleblind like splicing regulator 2)
- PRKACA (protein kinase cAMP-activated catalytic subunit alpha)
- QTMAN (queuosine-tRNA mannosyltransferase)
- RFX5 (regulatory factor X5)
- SHB (SH2 domain containing adaptor protein B)
- SMNDC1 (survival motor neuron domain containing 1)
- TLE1 (TLE family member 1, transcriptional corepressor)
- TLR4 (toll like receptor 4)
- UBE3B (ubiquitin protein ligase E3B)

Set: CPC019 VCAP 24H-BRD-K67090983-10.0
